Lidocaine (hydrochloride)_PANC-1
Homo sapiens, Harmonizome dataset Tahoe Therapeutics Tahoe 100M Perturbation Atlas

Lidocaine (hydrochloride) perturbation in PANC-1 cell line (Tahoe Therapeutics)

Set type: drug perturbation
Association: gene-drug perturbation associations by differential expression of gene following drug perturbation
Measurement: gene expression by RNA-seq

Increased expression (100):
- VCL (vinculin)
- TRIO (trio Rho guanine nucleotide exchange factor)
- KCNMA1 (potassium calcium-activated channel subfamily M alpha 1)
- FNDC3B (fibronectin type III domain containing 3B)
- ACTN4 (actinin alpha 4)
- DST (dystonin)
- SEPTIN9 (septin 9)
- RPS16 (ribosomal protein S16)
- SMAD3 (SMAD family member 3)
- MACF1 (microtubule actin crosslinking factor 1)
- SAMD4B (sterile alpha motif domain containing 4B)
- MYH9 (myosin heavy chain 9)
- HNRNPA2B1 (heterogeneous nuclear ribonucleoprotein A2/B1)
- SDK1 (sidekick cell adhesion molecule 1)
- THSD4 (thrombospondin type 1 domain containing 4)
- EIF4G2 (eukaryotic translation initiation factor 4 gamma 2)
- SLC35F3 (solute carrier family 35 member F3)
- AHNAK (AHNAK nucleoprotein)
- PITPNC1 (phosphatidylinositol transfer protein cytoplasmic 1)
- APLP2 (amyloid beta precursor like protein 2)
- ANKRD11 (ankyrin repeat domain 11)
- LOC112694756 (uncharaterized LOC112694756)
- ASAP1 (ArfGAP with SH3 domain, ankyrin repeat and PH domain 1)
- NUP98 (nucleoporin 98 and 96 precursor)
- AKT2 (AKT serine/threonine kinase 2)
- PTK2 (protein tyrosine kinase 2)
- HSP90AB1 (heat shock protein 90 alpha family class B member 1)
- TM4SF1 (transmembrane 4 L six family member 1)
- INTS6 (integrator complex subunit 6)
- CD44 (CD44 molecule (IN blood group))
- HMGA2 (high mobility group AT-hook 2)
- ZFAND3 (zinc finger AN1-type containing 3)
- KCNQ5 (potassium voltage-gated channel subfamily Q member 5)
- LPP (LIM domain containing preferred translocation partner in lipoma)
- ZSWIM6 (zinc finger SWIM-type containing 6)
- MT2A (metallothionein 2A)
- UBASH3B (ubiquitin associated and SH3 domain containing B)
- RERE (arginine-glutamic acid dipeptide repeats)
- ASPH (aspartate beta-hydroxylase)
- PLEC (plectin)
- EIF4G3 (eukaryotic translation initiation factor 4 gamma 3)
- ANO6 (anoctamin 6)
- MYO10 (myosin X)
- SLC38A2 (solute carrier family 38 member 2)
- SMYD3 (SET and MYND domain containing 3)
- DOCK1 (dedicator of cytokinesis 1)
- IMMP2L (inner mitochondrial membrane peptidase subunit 2)
- NAV2 (neuron navigator 2)
- TBC1D8 (TBC1 domain family member 8)
- MYOF (myoferlin)
- HERC4 (HECT and RLD domain containing E3 ubiquitin protein ligase 4)
- ACTG1 (actin gamma 1)
- CRIM1 (cysteine rich transmembrane BMP regulator 1)
- CD59 (CD59 molecule (CD59 blood group))
- PKM (pyruvate kinase M1/2)
- ARID1B (AT-rich interaction domain 1B)
- NF1 (neurofibromin 1)
- ATXN1 (ataxin 1)
- RNF213 (ring finger protein 213)
- RASAL2 (RAS protein activator like 2)
- MED13L (mediator complex subunit 13L)
- CAPZB (capping actin protein of muscle Z-line subunit beta)
- RPS24 (ribosomal protein S24)
- RPLP2 (ribosomal protein lateral stalk subunit P2)
- AGAP1 (ArfGAP with GTPase domain, ankyrin repeat and PH domain 1)
- RPS12 (ribosomal protein S12)
- CARD18 (caspase recruitment domain family member 18)
- SUPT5H (SPT5 homolog, DSIF elongation factor subunit)
- APP (amyloid beta precursor protein)
- HSP90AA1 (heat shock protein 90 alpha family class A member 1)
- FLNA (filamin A)
- PRKDC (protein kinase, DNA-activated, catalytic subunit)
- ITGA2 (integrin subunit alpha 2)
- IGF2BP2 (insulin like growth factor 2 mRNA binding protein 2)
- RPL11 (ribosomal protein L11)
- DNAJC5 (DnaJ heat shock protein family (Hsp40) member C5)
- ASAP2 (ArfGAP with SH3 domain, ankyrin repeat and PH domain 2)
- TPX2 (TPX2 microtubule nucleation factor)
- MCTP1 (multiple C2 and transmembrane domain containing 1)
- SATB2 (SATB homeobox 2)
- RPS3 (ribosomal protein S3)
- MCL1 (MCL1 apoptosis regulator, BCL2 family member)
- CTBP2 (C-terminal binding protein 2)
- ATG7 (autophagy related 7)
- TMSB10 (thymosin beta 10)
- PPIA (peptidylprolyl isomerase A)
- NUCKS1 (nuclear casein kinase and cyclin dependent kinase substrate 1)
- WWTR1 (WW domain containing transcription regulator 1)
- PPP6R3 (protein phosphatase 6 regulatory subunit 3)
- PABPC1 (poly(A) binding protein cytoplasmic 1)
- ITGA3 (integrin subunit alpha 3)
- AP2B1 (adaptor related protein complex 2 subunit beta 1)
- EFNA5 (ephrin A5)
- TRIP12 (thyroid hormone receptor interactor 12)
- KRT8 (keratin 8)
- USP34 (ubiquitin specific peptidase 34)
- LUC7L3 (LUC7 like 3 pre-mRNA splicing factor)
- SPTBN1 (spectrin beta, non-erythrocytic 1)
- HUWE1 (HECT, UBA and WWE domain containing E3 ubiquitin protein ligase 1)
- FAF1 (Fas associated factor 1)

Decreased expression (100):
AKAP12, HSP90B1, HSPA5, ERRFI1, VIM, S100A6, CANX, ERO1A, GOLGA4, FOSL1, ZNF292, SEC63, SCD, SEMA4B, KPNB1, ZFP36, PDIA3, MXI1, TMEM41B, DDIT4, KDM3A, P4HA1, GFPT1, CDCP1, WDR45B,
P4HB, RB1CC1, PDGFA, MINDY2, TMEM263, RLF, TMEM165, MAP1LC3B, TCEA1, PRKRIP1, COPB1, USP3, RSL1D1, PJA2, SEC24A, TPM4, NDRG1, LMAN1, HILPDA, RBPJ, MTDH, NUCB2, UBE2O, ERLEC1, TNFRSF10B,
CDK19, BTG1, TPD52, MAP3K2, PTTG1IP, SRP54, NUS1, PPIB, ELP2, RNF149, SINHCAF, MIDEAS, PRRC1, CBL, WASF2, CNNM2, RIOK3, BRWD3, H1-0, ERC2, SEC22B, PDIA4, GOLT1B, FAM13A, EPRS1,
NCK1, LGALS3, NAMPT, MAP4K5, ARRDC3, TMEM39A, IBTK, IRF2BP2, GPAT3, CLINT1, SH3GLB1, KPNA5, GNPDA1, ADM, SEC24D, HELB, GMCL1, SELENOS, PLOD2, NKTR, GADD45B, PDGFB, UFL1, SPTY2D1, NIPSNAP2
